CPC006 NCIH2073 6H-bjm-ctd2-9-10.0
Homo sapiens, Enrichr library LINCS L1000 Chem Pert

Set type: genes differentially expressed after treatment with a drug or compound
Resource: https://clue.io/

Up-regulated or higher (64):
AAGAB, ADAP1, ADCY2, ADCY9, ADH5, AMELY, ANP32A, AP2S1, AQP1, ARL4A, ASMTL, ASRGL1, ATOSB, ATXN10, C1orf54, C2CD5, CA3, CBLL1, CEP57, CNTNAP2, COL4A3, CYP2W1, DDB2, DDIT4, DGCR6L,
DICER1, DLEC1, DPYSL3, ELAVL2, EXOG, FAH, FBXO24, GAA, GAPDH, HRC, HTR3A, HTR5A, IMP4, IRS4, ISYNA1, ITGA2, ITGA2B, ITGA4, ITPR1, LINC00588, NOS3, NPRL3, NTRK2, P4HTM, RASGRP2,
SFN, SHTN1, SNCA, SYTL2, TANC2, TCERG1, TERF2IP, TFPI, TMPRSS11D, UBE2C, UBQLN2, XBP1, ZKSCAN5, ZNF821

Down-regulated or lower (74):
- SPDL1 (spindle apparatus coiled-coil protein 1)
- CORO1A (coronin 1A)
- ARHGEF40 (Rho guanine nucleotide exchange factor 40)
- ATP5MJ (ATP synthase membrane subunit j)
- AKTIP (AKT interacting protein)
- LDLRAP1 (low density lipoprotein receptor adaptor protein 1)
- CDKL5 (cyclin dependent kinase like 5)
- SMYD3 (SET and MYND domain containing 3)
- BAD (BCL2 associated agonist of cell death)
- PSME2 (proteasome activator subunit 2)
- RBPJ (recombination signal binding protein for immunoglobulin kappa J region)
- CASP10 (caspase 10)
- CD84 (CD84 molecule)
- DAXX (death domain associated protein)
- B4GALT3 (beta-1,4-galactosyltransferase 3)
- DNAJC4 (DnaJ heat shock protein family (Hsp40) member C4)
- EGFR (epidermal growth factor receptor)
- IL17RC (interleukin 17 receptor C)
- GPATCH3 (G-patch domain containing 3)
- ARMC8 (armadillo repeat containing 8)
- HNRNPH2 (heterogeneous nuclear ribonucleoprotein H2)
- BTN3A1 (butyrophilin subfamily 3 member A1)
- DUSP3 (dual specificity phosphatase 3)
- ABCC8 (ATP binding cassette subfamily C member 8)
- SASH3 (SAM and SH3 domain containing 3)
- OXCT1 (3-oxoacid CoA-transferase 1)
- LSR (lipolysis stimulated lipoprotein receptor)
- GAR1 (GAR1 ribonucleoprotein)
- GTF2A1 (general transcription factor IIA subunit 1)
- CNIH1 (cornichon family member 1)
- H2AC8 (H2A clustered histone 8)
- BCAT2 (branched chain amino acid transaminase 2)
- DNAH3 (dynein axonemal heavy chain 3)
- ERG (ETS transcription factor ERG)
- ARMH3 (armadillo like helical domain containing 3)
- DENR (density regulated re-initiation and release factor)
- XPNPEP2 (X-prolyl aminopeptidase 2)
- CFLAR (CASP8 and FADD like apoptosis regulator)
- CEBPD (CCAAT enhancer binding protein delta)
- HOXB8 (homeobox B8)
- NALF2 (NALCN channel auxiliary factor 2)
- UBE3C (ubiquitin protein ligase E3C)
- MYL9 (myosin light chain 9)
- CEND1 (cell cycle exit and neuronal differentiation 1)
- DEGS1 (delta 4-desaturase, sphingolipid 1)
- DSG2 (desmoglein 2)
- GFI1B (growth factor independent 1B transcriptional repressor)
- TIMM9 (translocase of inner mitochondrial membrane 9)
- ANKRD36BP2 (ankyrin repeat domain 36B pseudogene 2)
- ASB1 (ankyrin repeat and SOCS box containing 1)
- CRB1 (crumbs cell polarity complex component 1)
- DMAC2 (distal membrane arm assembly component 2)
- DPYD (dihydropyrimidine dehydrogenase)
- ZNF79 (zinc finger protein 79)
- GJD2 (gap junction protein delta 2)
- EIF4G1 (eukaryotic translation initiation factor 4 gamma 1)
- CASP3 (caspase 3)
- BFAR (bifunctional apoptosis regulator)
- HROB (homologous recombination factor with OB-fold)
- ACOT7 (acyl-CoA thioesterase 7)
- GMIP (GEM interacting protein)
- ESRRA (estrogen related receptor alpha)
- PROS1 (protein S)
- FAM135A (family with sequence similarity 135 member A)
- C2CD2 (C2 calcium dependent domain containing 2)
- ACO2 (aconitase 2)
- CD47 (CD47 molecule)
- FRZB (frizzled related protein)
- STAT5B (signal transducer and activator of transcription 5B)
- TMED10 (transmembrane p24 trafficking protein 10)
- CNTLN (centlein)
- CHD5 (chromodomain helicase DNA binding protein 5)
- RECK (reversion inducing cysteine rich protein with kazal motifs)
- CIC (capicua transcriptional repressor)
